Organism: Homo sapiens
Source: Harmonizome dataset LINCS L1000 CMAP Signatures of Differentially Expressed Genes for Small Molecules
Set type: small molecule perturbation
Association: gene-small molecule associations by differential expression of gene following small molecule perturbation
Measurement: gene expression by L1000 assay

Increased expression (24):
AZU1, BEX1, BIRC3, CCL2, CXCL8, EPHX1, GPRC5B, ICAM1, IL32, LRRC17, NFKBIA, PEG10, PIM1, PODXL, PTX3, RELB, RGCC, RNASE1, SDC4, SERPINB2, TACSTD2, TNFAIP2, TNFAIP3, UGCG

Decreased expression (17):
- IFI16 (interferon gamma inducible protein 16)
- IFI6 (interferon alpha inducible protein 6)
- IL13RA2 (interleukin 13 receptor subunit alpha 2)
- WNT5A (Wnt family member 5A)
- ALDH1A3 (aldehyde dehydrogenase 1 family member A3)
- REEP1 (receptor accessory protein 1)
- RBM3 (RNA binding motif protein 3)
- MMP9 (matrix metallopeptidase 9)
- PDE4DIP (phosphodiesterase 4D interacting protein)
- CHI3L1 (chitinase 3 like 1)
- IDH2 (isocitrate dehydrogenase (NADP(+)) 2)
- TGM2 (transglutaminase 2)
- GZMA (granzyme A)
- DDIT4 (DNA damage inducible transcript 4)
- SYNM (synemin)
- FHL1 (four and a half LIM domains 1)
- RARRES1 (retinoic acid receptor responder 1)

Gene list: BRD-A08662020_MLS-0391005_A375_6.0_h_10.0_um
